Organism: Homo sapiens
Source: Enrichr library Sciplex Drug Perturbation Signatures 2025
Set type: genes differentially expressed after treatment with a drug or compound
Resource: https://jaspar.elixir.no/

Up-regulated or higher (497):
ABCC1, ABCC4, ABCD4, ABHD18, ABHD2, ABL1, ABL2, ACD, ACSM3, ACTG1, ADAM17, ADAMTS14, ADAMTS19, ADAR, ADGRB3, AFF1, AFG2A, AGAP3, AK3, ALPK1, AMMECR1, ANKRD28, ANO10, ANXA11, ANXA4,
ARHGAP11B, ARHGAP42, ARHGEF12, ARHGEF2, ARHGEF3, ARID1B, ASAP1, ASXL1, ATAD2, ATG10, ATG4C, ATG7, ATM, ATP11B, ATP2A3, ATP6AP2, ATXN3, AVL9, BABAM2, BACH2, BCAP29, BCAS3, BCL2L1, BCL2L13, BCL6,
BCOR, BICD1, BRIP1, BTNL9, BUB1B, BUD23, CADM2, CALN1, CATSPERB, CBFA2T3, CCDC12, CCDC142, CCDC57, CCDC91, CCND3, CD44, CD58, CDC42SE2, CDK19, CDK6, CDKAL1, CDYL, CENPF, CENPK, CENPO,
CEP170, CERT1, CHAF1A, CHD6, CHEK1, CLCN3, CLHC1, CMC4, CMIP, CNTRL, COA1, COCH, COP1, CPQ, CR1L, CST3, CSTPP1, CUL1, CUX1, DCAF6, DCP1A, DCP2, DDIT3, DDX10, DDX52,
DECR1, DENND4A, DFFA, DHX15, DHX30, DIAPH3, DLGAP1, DMD, DNAH14, DNAJB6, DNAJC6, DNASE1, DNPH1, DOCK11, DOCK9, DTD1, EDEM3, EGFL7, EIF4G3, ELAPOR2, ELF2, ELP4, EMSY, ENOSF1, EP300,
EPB41, EPM2AIP1, ERP44, ETNK1, EVI5, EXOC4, EXOC6, EXPH5, FAM117A, FAM13A, FAM171A1, FAM178B, FAM222B, FANCI, FARS2, FASTKD1, FBXL20, FBXW7, FHIT, FIRRM, FLNB, FNBP1, FNBP4, FOXO3, FOXP1,
FOXRED2, GABPB1, GABRG3, GALNT11, GATAD2B, GDNF, GEN1, GLB1, GLS2, GLYR1, GMEB1, GNL1, GOPC, GRAP2, GSE1, GSR, GTF2H3, GTPBP4, H2AZ2, H4C8, HAUS2, HBA2, HBG1, HELZ, HEPACAM2,
HERC1, HIBADH, HLCS, HMBOX1, HNRNPA1, HS2ST1, HSPG2, HYCC2, HYOU1, IGSF1, IL6ST, IMMP2L, INO80D, IQCB1, IQGAP2, ITPR1, JARID2, JMY, KAT2B, KAT6A, KATNA1, KCNK1, KDELR2, KDM6A, KHSRP,
KIAA1958, KIF13A, KIFC3, KLHL20, KMT5B, KYAT1, LARS1, LCORL, LDLRAD3, LETMD1, LGALS8, LIMK2, LIN54, LIN9, LMO2, LNPK, LRP10, LRP5, LRRFIP1, LYZ, MACROD2, MAGI3, MAML2, MAP4K5, MAPKAPK2,
MARCHF3, MARF1, MAST2, MAU2, MBNL1, MBTD1, MCU, MED12, MED13, MEF2C, METAP1, MFHAS1, MFSD2B, MIB1, MICAL2, MICU1, MIER1, MITF, MKI67, MLLT10, MOSMO, MPHOSPH8, MPP2, MPRIP, MPZ,
MRE11, MTBP, MTHFR, MYO3B, NBAS, NCAPD3, NCOA1, NCOA3, NDC80, NEDD4, NEDD4L, NF1, NFATC2IP, NFIX, NIBAN1, NIPAL3, NLN, NMU, NOL4L, NOL8, NOSTRIN, NQO2, NSD3, NSMCE2, NUBPL,
NUCKS1, NUP107, NUP62, NUSAP1, OGA, OSBP, OSBPL3, OSBPL5, OSBPL9, OTUD5, PAN3, PANK3, PARD3B, PAXIP1, PCBD2, PCNX4, PDE4DIP, PDE7A, PDSS2, PHF10, PHF14, PHIP, PHYKPL, PI4KA, PIGU,
PIK3CA, PIK3CB, PIP5K1B, PITPNM2, PKN1, PKN3, PLCB1, PLCL1, PLOD3, PMEPA1, PNKD, POGZ, POLE, POLR3A, PPARGC1B, PPME1, PPP1R12A, PRIM2, PRKACB, PRKCA, PRKCB, PRMT7, PROS1, PTPN12, PTPRB,
QSER1, R3HDM2, RAB11FIP1, RAB27A, RAB33B, RAB6A, RACK1, RAP1A, RAPGEF1, RAPGEF2, RARS2, RB1, RB1CC1, RBM15, RBM39, RBMX, RCSD1, RDX, RHD, RICTOR, RIPOR3, RLF, RNF11, RNF213, RNF24,
RPAP2, RPL10A, RPL13A, RPL15, RPL37A, RPL7L1, RPRD2, RPS18, RPS23, RPS24, RPS27, RPS3, RPS6, RSRP1, RTF1, RTN3, SAPCD2, SCAF11, SCAF4, SCAI, SCAND3, SCLT1, SCN9A, SEC14L1, SEC31A,
SERINC1, SETX, SGMS1, SHLD1, SIMC1, SLC25A12, SLC25A36, SLC25A37, SLC39A11, SMC4, SMCHD1, SMYD4, SNRNP70, SNRPA, SNX9, SON, SORBS1, SPAG9, SPG7, SPIRE1, SPPL3, SPTB, SQSTM1, SRFBP1, SSX2IP,
ST3GAL2, ST3GAL3, ST6GAL1, ST7L, ST8SIA6, STAT1, STAT3, STAT5B, STON2, STX3, STXBP5, SUGP2, SUMF1, SUZ12, SYCP2L, TAB3, TAF4B, TAGLN2, TANGO2, TAPBP, TAPT1, TAX1BP1, TBC1D5, TBL1XR1, TCF7L2,
TECPR2, TGFBR1, THADA, TIMM23, TM9SF3, TMEM116, TMEM245, TMEM50A, TNFRSF10B, TNKS, TNRC6B, TOP1, TP53BP1, TPMT, TRANK1, TRIM24, TRIP12, TRIP4, TRPM7, TSC1, TSLIG1, TUSC3, TXNRD1, UBAP1, UBE2E1,
UBE2H, UBE2O, UBE4B, UBN1, UBN2, UBR2, UHMK1, UROS, USP48, USP49, VCP, VIRMA, VPS41, VPS51, VPS52, VPS53, VPS72, VRK2, VWA8, WASL, WDR36, WEE1, WRN, WWOX, XPR1,
XRN1, YWHAZ, ZC3H13, ZC3H7A, ZCCHC7, ZEB2, ZER1, ZFAND3, ZFAND6, ZFPM1, ZKSCAN1, ZMYM2, ZNF100, ZNF106, ZNF124, ZNF195, ZNF41, ZNF609, ZNF644, ZNF721, ZRANB1, ZYG11B

Down-regulated or lower (498):
BIRC6, TOMM40, PRDM15, ADGRV1, TRPC4AP, RFC2, USP7, P4HA1, TRAPPC11, PDS5B, SIPA1L1, MDN1, LRRC8B, MNAT1, ITFG2, CELF1, CDC27, TMBIM6, WDFY2, ASPM, BAZ1A, XRCC5, MICU2, SLAIN2, ARFGEF1,
IBTK, ALDH1A2, MFN2, TNIK, METTL8, TNFAIP8, GAN, PSMA4, TAF2, ANXA1, GLUL, TRMU, IGF2BP3, PARVB, ZMYND8, CLIC4, PRDX5, DTNBP1, POM121C, MED13L, PCYT1A, GSK3B, GCDH, DCUN1D1, RPL30,
RPS8, ATAD5, NOC2L, CPSF1, MCPH1, DNMT3B, KIF2C, RAB1A, ABHD3, MLXIP, PPFIA1, DLG5, SOX6, POLR2A, TBCD, HSPB1, PICALM, KIF1B, SELENOF, TMEM135, LDLR, HYCC1, MARK3, ANKRD13C, PI4KB,
KPNB1, PSMA5, ATXN2, UBXN2A, MACF1, TMEM87B, SEMA4B, LMNA, ACBD6, RREB1, ARID1A, CHD7, KIF16B, ARHGAP21, CBL, CCT6A, ZFPM2, TRAP1, PFKP, HSP90AA1, SLC71A2, PSMD3, VARS1, KRIT1, GRB2,
POLE2, R3HDM1, SRPK2, TNRC6A, INTS8, LPCAT3, DDX17, TENM1, BMP2K, GNPDA1, FANCA, DNAJC2, POLA2, LARP1, TRIM11, PRAME, TEX15, MYDGF, HBG2, SMURF1, GFOD1, TPI1, KPNA4, FAM13B, DYNC1H1,
NAP1L1, MKNK2, TASOR, EYA3, ARID4B, UQCRC1, PRRC2A, DYNC1LI1, KTN1, EIF2S1, ARL15, ZNF480, RUNX1, HSP90B1, GIGYF2, PTP4A2, IGF1, LRIF1, RANBP1, RPS6KC1, NUP153, RPL37, RHBDD2, CLTC, LARP4,
SLC6A6, PLEKHA5, PPARD, RAB31, SLC2A3, PRRC2C, INSIG1, PDXDC1, AHCYL2, PA2G4, PDE8A, UIMC1, UCK2, SH3D19, RAB14, TMEM181, SDHC, LTN1, CSDE1, JPT1, KATNIP, RNF121, TPP2, MGST3, MEIS2,
HNRNPH1, RPS6KA3, PSMB1, POM121, IGF2BP1, USP34, ZNF175, HSPD1, U2SURP, MTHFD1L, EIF3I, LYPLA1, SETD5, MAPRE2, TYW1, MUSK, HNRNPR, CCAR1, PPP4R1, TFDP2, TIMP1, SMIM44, FANCD2, CDC14A, CMSS1,
COMT, POTEF, FGF13, BDP1, TSC22D2, PTBP3, GNPTAB, PPHLN1, TEC, SLC25A17, YWHAG, VKORC1L1, GOLGA4, GOLGA2, SRRM2, TERF2, MON2, PGK1, CFAP20DC, BSG, LPGAT1, CLTA, RTN4, XKR3, PNPT1,
KDM2A, GAPVD1, USP32, TAOK3, LARP1B, TAF15, SEPTIN11, PTMA, CENPP, RBBP6, FDPS, NUDC, KDM4B, CAMKMT, WDR45B, DAPK1, ABCA3, IGF2BP2, NUP214, TGFB1, SLC38A1, GMPR, OLA1, PPP6R3, NCOA7,
NFAT5, TASOR2, IGF2R, MAP4, TIAL1, ELOF1, NAA25, HMGCS1, SERINC5, SETD2, ATP13A3, ETFA, IPO7, RBM17, HECTD1, RBM19, SNRNP40, PPM1F, LDHB, PIP5K1A, VPS13B, LMTK2, HSPA5, ABCF1, TMOD3,
PLD3, NECTIN2, TMEM131L, CEP350, SLC7A1, ADARB1, ATP2B4, LSG1, ARRB1, MYO1E, SLC25A21, ADGRE5, BUB1, ASPH, TRIP11, LDHA, TAOK1, SLC7A5, LBR, GMDS, RBM20, SLC1A5, EDARADD, SUSD6, RERE,
TACC1, CORO2A, SORCS1, CLASP1, GDI2, NUMB, PKM, ZNF804A, CALR, SCARB1, PLCD1, ATXN7L1, ESRRB, GAPDH, QKI, PSMC2, DNMT1, USP12, UFD1, EIF4G1, SLF2, UBE2R2, CFH, FRYL, DENND1A,
UBTF, AATF, PIAS1, MARCHF7, CDR2, FTL, PDLIM5, UBE2G1, ZFYVE9, TNPO1, ENO1, TRIM33, DIAPH1, CCDC88A, RPRD1A, PRKAR2B, SS18, RNF216, CREB3L2, DNAJC11, CALU, GPBP1L1, ACACA, ANKRD17, STRIP2,
TMEM41B, BCCIP, AIG1, NFE2L2, LYN, RAB35, NCOR2, SLC9A1, NPEPPS, PFKFB4, ZBTB35, SAMSN1, SATB2, FLNA, VCL, ASCC3, ZFC3H1, WTAP, SSH2, VTI1A, UCHL5, SEL1L3, USP33, AIFM1, ECD,
ZFYVE28, DIP2B, PSME4, KMT2C, JMJD1C, MEGF9, CHD4, CSPP1, MSH2, RPL18, URB1, NBEAL1, SLC16A1, ELOVL5, CAPRIN1, RHEB, PPP2R5C, ABCC3, P4HB, KMT2E, UBA6, MYCBP2, SLC25A1, PUS7, ITFG1,
RANBP9, DLG1, PAICS, FAF1, TRAPPC8, NDC1, MYO18B, ESD, UBE3C, XPO1, AK1, LOC112694756, UBAP2, WSB1, PPP1R9B, ADD3, COLGALT1, ACSS2, MCM8, MINDY2, NOL10, ACOD1, ERI3, MBOAT2, RUBCN,
H2AC6, ZSWIM6, SMAD2, ARL5A, CWC27, TUBGCP4, LRBA, MAPK1, NUP160, PAPOLA, CDC73, SPTLC2, ARHGAP6, PPP2R5E, MED27, MATR3, MTDH, MAN1A1, NOLC1, GPHN, FOSL1, PHACTR4, GGA2, PRKDC, PTGES3,
FLNC, UBE2L3, COPA, CAVIN1, PSMD5, RPSA, HCFC1, AQR, DPP8, DNAJC5, NR2C1, MTFR1, RMND5B, F2RL3, CACUL1, SHLD2, HNRNPC, TRMT1L, RNF217, OSBPL8, NCR3LG1, SKA2, TET1, KNL1, SCFD2,
RHAG, KIAA0319L, RPN2, GBE1, NUP210, SRPK1, FBXL13, NT5DC1, POC5, RAB8B, PCDHB16, PPM1G, METTL16, SQLE, VDAC2, BZW2, DCAF17, COG5, TMLHE, EIF5B, PGRMC2, ACIN1, C2CD3

Gene set: K562 TEMSIROLIMUS 1ΜM 24H
